Organism: Homo sapiens
Source: Harmonizome dataset NIBR DRUG-seq U2OS MoA Box Gene Expression Profiles
Set type: drug perturbation
Association: gene-drug perturbation associations by differential expression of gene following drug perturbation
Measurement: gene expression by RNA-seq

Increased expression (475):
TIMP1, TCIM, MT2A, NR4A2, CHRNA9, CXCL8, MMP10, TMSB10, VGF, S100A2, HRNR, ID3, EREG, CEMIP, MCL1, RHOB, ID1, CEBPB, FTH1, SYT4, GCNA, RACK1, IER3, TPT1, TM4SF1,
RPS4X, EIF1, SQSTM1, CCL20, GLRX, S100A6, PMEPA1, RPL7A, S100A9, GNG11, ESM1, RPLP2, INSL4, RPL3, DMBT1, NR4A3, UBE2QL1, PDLIM4, MAFK, RPL37, RPL19, CSNK1E, CREB5, OAS1, BCL2A1,
HPCAL1, DUSP12, RPL12, ATF4, CXCL3, PTPRN, MMP3, SLC25A37, NDRG1, GSTO1, PHC2, SMOX, DCBLD2, EFHD2, MT1E, PFDN2, BRINP2, KRT17, RPS6, DUSP2, EEF1B2, ITGA2, CSRP1, PLEK2, CD59,
RPLP1, SERPINE2, RPS2, IER2, IL11, PPFIBP1, PDE4B, CCND2, OLAH, NTRK1, RPL9, RSL24D1, SERF2, RPL4, ERCC1, NBEAL1, OCIAD2, CD55, CD63, OLFM1, RNASEH2A, GRAMD1B, IL1A, GDF15, NOP53,
SHC1, SOD2, RPL14, BMP6, TXNRD1, LAMA1, MT1H, RPS8, S100A11, PITPNC1, IGFBP5, CD44, EEF1D, DNAJC12, ITM2C, BBC3, KDM7A, RPL15, SPNS1, RPL10A, TLE5, CIAO2B, DCDC2C, PHLDA2, NR4A1,
TRIB3, ITGA1, YBX3, ARPC1B, RHOA, SLC20A1, SH3BGRL3, RPL28, AEN, RPL13A, TSC22D3, SMIM29, MICAL2, B3GAT1, CLTB, MSRB2, COX6A1, CDPF1, CTSB, GFPT2, DGUOK, KIFC3, OSCAR, EPAS1, ITPRIP,
JOSD1, SCG5, MAFG, KLF2, MT1X, HTATIP2, ATP5MC2, TADA3, UBL4A, EIF3F, ASB1, COX7A2L, MAP1LC3B, RPS11, IL6, PFDN5, EIF3L, PMAIP1, B4GALT1, KCNG1, MGAT4B, RPL26, ISG20, HEBP2, ATRAID,
CREM, RTL8A, PRKAR1A, TUBA1A, TMEM154, ZNF853, NOP10, TIMP2, RPL23, RPL23A, HBEGF, NHSL2, PFN1, PXDN, PDE10A, TMEM158, PTMS, SOWAHC, LEPROTL1, SRXN1, HNMT, FAM177A1, CORO2B, NME1-NME2, SMOC1,
C8orf82, GABARAPL1, SGK1, SLC25A45, FST, UBE2F, BTG1, B3GNT5, NR3C1, PHLDA1, LARP6, CHMP1B, SYN1, TAF10, RNF103-CHMP3, EIF3K, EPHB6, UBALD2, RND3, ARMCX2, NFKBIZ, ITGB5, LGALS7B, UPP1, IGFBP7,
CYSTM1, BMP2, BTN3A3, AREG, SLC38A1, RPS7, RNASE1, MAML3, TLCD5, TMEM217, RPS3A, RPS16, AVPI1, SLC12A5, SDC4, IRAK2, NAT16, FOXO1, RPL27A, RNF10, LRRC75A, RNASEK, TGFA, COMMD6, MAP1LC3B2,
RPL38, SERTAD1, EMD, TMEM134, SIGIRR, POLD4, FTL, RAC2, CTTN, RPL5, PIM3, SRL, WDR45, EEF1A1, RPSA, ABL1, ARMC10, S100A10, UBA52, RPS13, DYNLRB1, TUBA1C, SLC1A5, OGT, DHRS3,
ARPC1A, CASP4, TSC22D1, BEST1, HERPUD1, GMNN, ABCG1, RPL29, RPL6, PPP1R3C, GMFG, SHISA2, RORC, MYL12A, TSHZ2, HTRA1, TAPBP, SLAMF9, ARHGEF2, NMRK1, ZYX, RPS25, TPTEP2-CSNK1E, MAFF, NNMT,
CIB2, MMP28, SMAGP, LONRF2, ERGIC3, TUBB2A, PLIN2, KRCC1, KHNYN, MRPL13, LGALS3, MUC12, TLNRD1, RGL2, SIPA1L1, PAPPA, YIPF3, EMP1, RNPEPL1, SOX4, NBDY, BRD2, OSBP2, ADIPOR1, FRMD8,
TNS4, TRMT112, UXT, RPS18, ETV4, VTI1B, WHRN, TNNC1, RPL22, ATP6V1E2, CTDSP2, SARAF, C11orf96, CPE, GSTP1, WDR45B, MGST1, NACA, CLMB, NUPR1, MAP2K3, SH3KBP1, WWTR1, SMIM14, TSPAN9,
KLHDC8A, TGIF1, JPH3, TRIB1, COMMD3, SPRY2, SEC61B, MPLKIP, PYURF, RAB32, ARPC2, BCAR3, RPL7, SLC2A3, SLC67A1, TMBIM6, TNFRSF12A, YPEL3, TRIM8, HSF1, SLC25A6, MZT2B, GDI1, KXD1, WIPI2,
MFSD2B, BCL6, DLGAP4, TMEM190, POC1B-GALNT4, DCTD, BLOC1S1, GBA2, MYL6B, S100A13, SERPINB1, PPP1R11, CSAG3, LCE1C, CERS2, RPL34, PNRC1, SMDT1, HOXB9, HMGA1, RPL32, BRK1, KCNH8, RPS15, BAX,
FAM241B, TAGLN3, LTAP1, TRAF1, TFE3, CSF2, GOLT1A, MAMLD1, YIPF5, EGFR, RPS27, DRAXIN, FURIN, EIF4B, TTL, RYR1, FAM177B, KRT81, ZFAND2A, FGF5, CNIH1, NDUFV2, LRRFIP1, MOGAT1, AKT1,
ATP6V0E1, KLF6, HIGD2A, RPS24, PPP1R18, EGR1, BDNF, STX1A, PLEC, XAGE1A, CST7, TUSC1, UBE2Z, PIK3CA, PSMB4, GLIPR1, PIK3IP1, RPL36A-HNRNPH2, MAP3K13, C15orf40, FOXO4, CXorf49B, EBF3, SLC25A5, SPRED2,
PLAAT1, MPG, MCRIP1, TTLL3, ASPH, MAGED2, OST4, PSMA7, UBE2B, C3orf52, EMILIN2, RPL30, RPS23, TCTA, MRPS16, CCDC92, SLC35C1, AGPAT1, PARP3, CDK16, FAM174A, ADGRB1, INPP1, SLC35D2, H6PD

Decreased expression (612):
CLPTM1L, PCLO, AP1M2, DHRS2, TPM1, PDLIM1, EDN2, CENPM, LOXL4, RRM2, SH3D19, CPA4, HAPLN1, ZNF404, CAV1, HSPB1, CCDC80, CDC6, JPT1, TMEM45A, KRTAP2-3, PDXK, MAGED1, PCLAF, LMCD1,
GADD45B, BMP4, C1orf198, KRT80, POLA2, STMN1, UNC13D, DYSF, SIVA1, TNNT2, GINS2, MYL2, CXCL14, DTYMK, SDF2L1, MELK, MCM3, SCD, CDCA3, CDC20, HNRNPD, SNAPC1, APOBEC3B, GSTM4, TXNRD2,
ANXA8L1, CNN3, TCF19, UBE2C, PKMYT1, HSPA1A, TGM2, AMPH, BIRC5, PPP1R13L, TUBB, LRRC20, AJUBA, FASN, TMEM37, MRPL14, CDK4, NPPB, LAYN, CMSS1, SDC1, SERTAD4, ARL4C, QPRT, POP7,
FEN1, POLR2L, F2R, TK1, PARP2, MAB21L4, XRCC6, HAUS8, CSE1L, NXN, TNS3, TACC3, TUFT1, PLAC8, TMSB4X, NUP62, CALR, TGM1, WNT5B, NDUFAF8, LRRN1, PRIM1, FADS2, ADAMTS12, MTHFD1,
COL1A1, SLC12A7, HJURP, SLC29A1, THY1, NREP, FRMD6, MN1, HAPLN3, CLDN4, ANO2, SERPINE1, CENPF, E2F1, ERG28, HSD17B4, TNNI3, MMP24, DNMT1, TMEM97, TRIP6, XPO1, FHL2, TTF2, MCM5,
COL16A1, LSM7, URGCP-MRPS24, AKIP1, CTSC, SMG9, TRIP10, SNRPA, MYEOV, TEDC2, SACK1D, FOXS1, TPX2, KIF20A, DNAJC9, EEPD1, NMT2, PSMC3, PDLIM2, RTCB, POMZP3, ANXA10, HSP90AB1, CAVIN1, TFDP1,
CCDC167, ESPL1, KDM1A, PAF1, LMBR1, TMEM106C, DNAJC8, KLK6, POLR3K, EZR, BUB1B, OLFML3, CDC45, TPI1, KCNN4, ALDH3B1, AMIGO2, CRABP2, FDFT1, UCP2, THOC6, HDGF, ARL4D, PGRMC2, SERPINH1,
CDCA2, C1QTNF2, AURKB, MCM7, TENT5B, LAPTM4B, SPARC, MYL6, CREB3L1, CALM2, PLEKHG3, SPAG5, SPTB, CSDC2, AUNIP, BABAM2, CYB5A, HRCT1, WNT11, LACTB, HIRIP3, MASTL, TOP2A, CRYAB, DNAJC5,
ACOD1, SSC4D, DEF8, DAG1, PLOD1, RNF138, CCNE1, REXO2, FANCG, E2F2, TUBA3C, EPHB3, MXD3, KIF22, EIF3C, DTL, CDCA8, POLD1, PAFAH1B3, NTHL1, TRIM28, SCX, ANP32B, TRAP1, GLS2,
SMARCB1, IGSF9, EEF1A2, FZD2, TNFSF9, NES, KIF20B, ASF1B, CNPY4, PLK2, TBCD, RUVBL2, ZXDB, SNRPB, SF3B5, KREMEN2, STRA6, CCNB2, VSTM1, TAGLN, NTMT1, CDT1, SRSF2, HMGCS1, EIF4E2,
TUBB4B, AOPEP, PFDN1, SNRNP25, HNRNPA2B1, CCHCR1, DCTPP1, BEX3, WDR46, MPP2, EPHB2, ACTG1, CDCA5, PACSIN2, TCP11L1, CBX2, POLR2F, DPYSL3, HACD3, SHISA9, KPNA2, LRIG1, SLC2A1, ATOX1, ZWINT,
MPHOSPH10, TROAP, PACSIN3, JTB, KANK2, GPATCH4, SMCO4, ANXA6, TGFB2, FOLR2, REPIN1, MINDY4, MYH9, CD70, DNAJA1, BCAR1, MCAM, MCM6, CDA, BRCA1, RIPOR2, CBX5, CHURC1-FNTB, LRPAP1, KIF4A,
GET4, SHCBP1, MYBL2, TMEM208, ZNF749, AXL, ANP32E, ERBIN, CTSH, DCHS2, AURKA, MCM4, KHK, CCT7, FSTL3, KANK1, FHOD1, FANCA, RANBP1, NASP, PGRMC1, UQCR10, DHCR7, GABRA5, KNSTRN,
WNT6, DDX56, PALLD, FSTL1, MKI67, TINAGL1, ECHS1, PPIE, CDKN3, PCBD1, TSPAN4, KCNJ3, MOB3B, GAS6, MED16, EXOSC7, BIK, DCXR, COL8A1, ANXA2, GSG1, KCNH2, PRR5-ARHGAP8, MVK, APLP1,
HOOK2, TLCD4, CENPX, TANK, ILF2, SUV39H1, HPS4, HSPA5, ALDH18A1, AOX1, ATP6V0B, AFG3L2, PTOV1, EIF6, NXT1, SKA2, EIF4A3, SNX8, SNX5, IFT22, EXOSC2, KIF23, MRPS9, ARHGEF10L, REXO5,
ARSI, MAPK9, TICRR, RRP36, PTCD1, CLCC1, SNRNP70, SREBF1, TPST2, HMGB2, MOGS, BIRC7, COA1, SF3B3, CCBE1, RBP1, KRT14, PGP, SMAD3, NDUFS2, BMS1, RBM8A, CCDC152, RBM3, SUN3,
SOCS1, UCK2, ARHGEF39, CTSL, HNRNPH3, ABHD12, EDIL3, SERBP1, TTC1, CCND1, MBOAT2, NCAPD2, MICA, ZW10, USP39, SUN2, PTGES2, RAB6B, KIF2C, PROSER2, TIMM8B, FOXO6, MAP3K7CL, COL12A1, COTL1,
IFI30, ZFP36L2, CYB5B, TMPO, MCM10, MAPK14, DDX24, NSUN5, CCDC85C, ST6GALNAC5, UACA, EHD4, ADORA1, GNB1L, DIAPH3, SKA1, CARD10, ALDH1B1, SLBP, SOAT2, NT5DC2, CEP131, FUCA2, FTSJ3, KHDRBS1,
TMEM109, VTA1, KPNB1, DEPP1, HTR1D, PRPF19, SQLE, AHSA1, PRPF31, SHMT1, CNOT1, CANX, GINS4, AP2A1, MIEF2, MANF, SHOC1, RANGAP1, RBM10, KIF18B, CDC25C, TFRC, ZNF85, SAC3D1, CGB8,
C1orf53, HDGFL2, CHAF1B, LYPD1, NUDC, KRT75, MYL9, FAM111A, NRDC, TSPAN5, RASSF4, SLC39A1, PLCE1, HMGCR, HNRNPAB, TFIP11, ATP5MC1, MATR3, IDH3B, C5orf46, TCF15, LCTL, ITFG2, GTF3C5, RCOR3,
CKB, GLI2, HSD17B8, NDST1, AK5, LAS1L, PKP2, KRT10, SAFB, STAB1, TRPM2, CCL26, PPME1, SNAPC4, CDK1, AKR7A2, CDC25A, PRAG1, SYTL3, ATP5F1A, PPP2R1B, MRPL48, SUPT16H, MISP, CEP76,
POC1A, SAMHD1, TP73, TCF7L2, HSP90B1, GUCY1A2, PSRC1, POLE, LMNA, MRPS11, RUNX2, WDR76, CCDC62, PVALB, NF2, LMNB2, NCAPH2, ANAPC5, USP5, TXNDC5, CSTB, SRR, RASSF7, CENPU, FES,
TBL3, SUN1, KIAA1671, MXRA8, SDHAF2, TNS1, ASPHD2, MATN2, VXN, PDZD2, DSN1, PGK1, PRPF8, PSPH, CRYBG2, EFTUD2, NONO, ESCO2, TMEM9, PEF1, ROMO1, SLC25A10, MRPL41, CDKN2C, CX3CL1,
SLC7A6, ALOX5, CRELD2, CLSTN1, CCDC85B, POLD2, CHTF18, MTCH1, YWHAQ, ACOT1, TRIP13, RAB11FIP1, NOL12, WDR62, RANBP3, FLOT1, COMMD4, POLR1B, ANAPC15, PLCXD1, CUTC, CAVIN2, HDLBP, NAA38, MRPS25,
PPP1CC, BCAT2, MOV10, NECTIN2, MUSK, FDPS, NDUFA9, PCIF1, GPC1, RAB26, PIH1D1, MRPS34

Gene set: AA-58-FJ71_0.1uM
Dose=0.1uM, Staurosporine, Signal transduction modulator;Protein Kinase C (PKC) Inhibitors targeting CAMK2B, CAMK2G, PRKACA, PRKACB, PRKACG, PRKCG, PRKCH, PRKCI, PRKCZ, MAPK7, MAPK12, CCNA1, MAPK15, MAPK6, MAPK4 (Novartis, 44259)
Link: https://pubchem.ncbi.nlm.nih.gov/compound/44259
